# Dimethyl fumarate_HCT15

Organism: Homo sapiens
Source: Harmonizome dataset Tahoe Therapeutics Tahoe 100M Perturbation Atlas
Set type: drug perturbation
Association: gene-drug perturbation associations by differential expression of gene following drug perturbation
Measurement: gene expression by RNA-seq

Dimethyl fumarate perturbation in HCT15 cell line (Tahoe Therapeutics)

Increased expression (100):
- FAT1 (FAT atypical cadherin 1)
- MYH9 (myosin heavy chain 9)
- IMMP2L (inner mitochondrial membrane peptidase subunit 2)
- GBE1 (1,4-alpha-glucan branching enzyme 1)
- PRELID2 (PRELI domain containing 2)
- RAD51B (RAD51 paralog B)
- DSCAM (DS cell adhesion molecule)
- ZNF292 (zinc finger protein 292)
- LRBA (LPS responsive beige-like anchor protein)
- AGAP1 (ArfGAP with GTPase domain, ankyrin repeat and PH domain 1)
- KRT8 (keratin 8)
- MCL1 (MCL1 apoptosis regulator, BCL2 family member)
- TBC1D22A (TBC1 domain family member 22A)
- FHIP1A (FHF complex subunit HOOK interacting protein 1A)
- MED13L (mediator complex subunit 13L)
- TXNRD1 (thioredoxin reductase 1)
- NFAT5 (nuclear factor of activated T cells 5)
- KMT2C (lysine methyltransferase 2C)
- KDM4C (lysine demethylase 4C)
- MBD5 (methyl-CpG binding domain protein 5)
- ENO1 (enolase 1)
- RPL3 (ribosomal protein L3)
- TENM3 (teneurin transmembrane protein 3)
- PTK2 (protein tyrosine kinase 2)
- FHIT (fragile histidine triad diadenosine triphosphatase)
- PTBP3 (polypyrimidine tract binding protein 3)
- ANKRD11 (ankyrin repeat domain 11)
- AHNAK (AHNAK nucleoprotein)
- LPP (LIM domain containing preferred translocation partner in lipoma)
- HELZ (helicase with zinc finger)
- SHROOM3 (shroom family member 3)
- ANKRD12 (ankyrin repeat domain 12)
- SMYD3 (SET and MYND domain containing 3)
- HNRNPA2B1 (heterogeneous nuclear ribonucleoprotein A2/B1)
- ZNF638 (zinc finger protein 638)
- UBE2E1 (ubiquitin conjugating enzyme E2 E1)
- BBX (BBX high mobility group box domain containing)
- SPTBN1 (spectrin beta, non-erythrocytic 1)
- NF1 (neurofibromin 1)
- FLNB (filamin B)
- APBB2 (amyloid beta precursor protein binding family B member 2)
- WAC (WW domain containing adaptor with coiled-coil)
- YEATS2 (YEATS domain containing 2)
- APLP2 (amyloid beta precursor like protein 2)
- UBR5 (ubiquitin protein ligase E3 component n-recognin 5)
- SETD5 (SET domain containing 5)
- DSPP (dentin sialophosphoprotein)
- ASPH (aspartate beta-hydroxylase)
- KIAA1217 (KIAA1217)
- PATJ (PATJ crumbs cell polarity complex component)
- ITGA3 (integrin subunit alpha 3)
- TBC1D5 (TBC1 domain family member 5)
- MACF1 (microtubule actin crosslinking factor 1)
- PFKFB3 (6-phosphofructo-2-kinase/fructose-2,6-biphosphatase 3)
- PGK1 (phosphoglycerate kinase 1)
- P4HB (prolyl 4-hydroxylase subunit beta)
- UACA (uveal autoantigen with coiled-coil domains and ankyrin repeats)
- DLG1 (discs large MAGUK scaffold protein 1)
- APP (amyloid beta precursor protein)
- SFPQ (splicing factor proline and glutamine rich)
- KDM6A (lysine demethylase 6A)
- CNOT1 (CCR4-NOT transcription complex subunit 1)
- PLEC (plectin)
- VMP1 (vacuole membrane protein 1)
- EIF4B (eukaryotic translation initiation factor 4B)
- ARHGEF12 (Rho guanine nucleotide exchange factor 12)
- BCLAF1 (BCL2 associated transcription factor 1)
- YAP1 (Yes1 associated transcriptional regulator)
- EZR (ezrin)
- NQO1 (NAD(P)H quinone dehydrogenase 1)
- CDK19 (cyclin dependent kinase 19)
- CTNND1 (catenin delta 1)
- JMJD1C (jumonji domain containing 1C)
- SBF2 (SET binding factor 2)
- ERRFI1 (ERBB receptor feedback inhibitor 1)
- SMAD3 (SMAD family member 3)
- PCM1 (pericentriolar material 1)
- SDC4 (syndecan 4)
- TRA2B (transformer 2 beta homolog)
- EIF3A (eukaryotic translation initiation factor 3 subunit A)
- SLC2A3 (solute carrier family 2 member 3)
- MYO1D (myosin ID)
- SLC2A1 (solute carrier family 2 member 1)
- UBA6 (ubiquitin like modifier activating enzyme 6)
- EXOC4 (exocyst complex component 4)
- ERC1 (ELKS/RAB6-interacting/CAST family member 1)
- RNF213 (ring finger protein 213)
- HIVEP2 (HIVEP zinc finger 2)
- SEPTIN9 (septin 9)
- SLC38A2 (solute carrier family 38 member 2)
- MYOF (myoferlin)
- MKI67 (marker of proliferation Ki-67)
- UBE2E2 (ubiquitin conjugating enzyme E2 E2)
- UBE2D3 (ubiquitin conjugating enzyme E2 D3)
- EXOC6B (exocyst complex component 6B)
- PCBP2 (poly(rC) binding protein 2)
- SEC31A (SEC31 homolog A, COPII component)
- PUM1 (pumilio RNA binding family member 1)
- EEF1A1 (eukaryotic translation elongation factor 1 alpha 1)
- FLNA (filamin A)

Decreased expression (100):
HSPA5, HSP90B1, FTL, TPT1, GAPDH, TMSB10, RPL35A, PTMA, RPLP1, EIF1, RPS8, RPL34, RPS6, RPS24, RACK1, RPL31, S100A10, RPS19, LMAN1, ARL6IP1, CANX, RPS27A, COPB2, RPS3, RPS13,
PNRC1, RPS5, RPL19, RPLP2, RPS25, RPLP0, RPL12, INTS6, RPS27, SF3B2, PABPC1, RPL18, CALM1, SPDYA, RPS23, RPL38, RPS29, KPNB1, CALM2, ASNS, ARF1, RPL26, LRRC23, RPS16, RPL32,
RPS10, RPL7, HSPD1, SRP72, NPM1, MORF4L2, HSP90AA1, CCNI, MTDH, DNAJA1, RPL8, ATF4, EIF2AK1, RPS15, RPL23, CCDC47, KDM3A, CALR, GFPT1, RPL36, RPS14, RPS11, S100A9, RSL1D1, GNL3,
RPL27A, ZNF511, RPS20, TAF1D, EPCAM, RPL30, HSP90AB1, SEC61G, YBX1, EIF2S2, VDAC1, RPL5, TKT, ERO1B, RPS12, GNAS, EEF1D, RRBP1, NAP1L1, RPS17, UGDH, RIOK3, RPL7A, DDIT4, RPL36A
